# CPC013 PC3 6H-st4070169-10.0

Organism: Homo sapiens
Source: Enrichr library LINCS L1000 Chem Pert
Set type: genes differentially expressed after treatment with a drug or compound
Resource: https://clue.io/

Up-regulated or higher (14):
AAK1 ALDOB ATF7IP2 ATP6V1E1 BNC2 DICER1 DNTTIP2 ERGIC3 HSPH1 HUNK POLD4 PTK2B SYNGR3 TMEM258

Down-regulated or lower (11):
- ACAA2 (acetyl-CoA acyltransferase 2)
- ADAM17 (ADAM metallopeptidase domain 17)
- ALG12 (ALG12 alpha-1,6-mannosyltransferase)
- ASMT (acetylserotonin O-methyltransferase)
- BTF3P11 (basic transcription factor 3 pseudogene 11)
- COPZ1 (coat protein complex I subunit zeta 1)
- CTRB2 (chymotrypsinogen B2)
- DSP (desmoplakin)
- ELK4 (ETS transcription factor ELK4)
- HTR3A (5-hydroxytryptamine receptor 3A)
- INHBE (inhibin subunit beta E)
